Organism: Homo sapiens
Source: Enrichr library Old CMAP
Set type: genes differentially expressed after treatment with a drug or compound
Resource: http://www.broadinstitute.org/cmap/

Up-regulated or higher (100):
ABCB4, AKAP5, AKR1D1, ANKH, APAF1, ARHGEF15, ART1, BARX2, BCL2, BHMT, C3, CACNA2D1, CAMKK2, CCDC7, CCDC85C, CCDC87, CCL21, CCNJL, CD8A, CEACAM7, CHRNA3, CHRNA6, CHST5, CLDN18, CLTA,
COL1A1, COL3A1, CRISP1, CRYGD, CYTH4, DBF4B, DCT, DLX2, DNAH7, DRICH1, DST, EPHB2, FAIM2, FAM13A, FCMR, FEZ1, FGFR1, FRMD8, GFI1, GRIP2, GUSBP3, HLA-DPA1, HPGD, HPX, HYAL1,
ICAM2, IL11, IL2RA, IL36G, ITGA2B, ITGAM, JMJD6, KCNAB2, KCNH6, KCNIP1, LGALS8, LINC00574, MEG3, MID1, MNMIP1, MT3, NAA11, NOL12, NPHP1, NRDE2, PART1, PCSK6, PDZD2, PIWIL2, PKNOX2,
PLAAT2, PLD1, PLK3, POU2F2, POU3F4, PRDM2, PTGER3, RPL35A, S100A12, SAFB, SASH3, SCUBE3, SH2D3A, SLC6A13, SLCO2A1, SSX1, ST6GAL1, STAB1, STAT4, STAT6, TBX21, TSHB, UBR2, XRCC4, ZNF460

Down-regulated or lower (100):
ABCC2, ABHD17B, ACP3, ADAMTSL3, AKR1B10, APLP1, ASPSCR1, ATP10D, B3GNT3, BLNK, BTF3P12, C1QB, CDK3, CDON, CEND1, CLEC4E, COQ8B, CORO2A, CORT, CPA4, CYP4B1, DLL3, DRD1, EDN1, ELP6,
EML4, FBXL8, FLJ22184, GCNT2, GDAP1, GK3, GNAZ, GPR143, H1-3, H2BC17, H3C2, IRF2BP1, KANSL1L, KCNN2, KIAA0319L, KLF8, KPTN, LAX1, LGALS4, LMO7, LMTK2, LOC100288941, LOC171220, LOC729164, MBTPS2,
MCOLN1, MMP3, NLGN1, NPY, NXPE3, ONECUT1, OR1D2, OR2B6, OSMR, OVGP1, PAQR6, PDE8B, PLAC1, PLCG2, PLEKHO1, POLL, POPDC3, PRKG2, PSG4, PTPRM, RAB40AL, RAI2, RIBC2, SEMA6D, SERPINA5,
SERPINB8, SETD1A, SLC12A6, SLC2A11, SLC7A2, SMIM14, SMPD2, STK16, STX1A, TBC1D19, TG, TIMM10B, TM4SF4, TM4SF5, TSC22D4, VEGFB, VIM, VN1R1, WDR62, ZDHHC14, ZNF197, ZNF639, ZNF770, ZNF862, ZSWIM1

Gene list: sulfachlorpyridazine-3944
